CPC006 A549 6H-BRD-K26664453-10.0
Homo sapiens, Enrichr library LINCS L1000 Chem Pert

Set type: genes differentially expressed after treatment with a drug or compound
Resource: https://clue.io/

Up-regulated or higher (90):
ABHD5, ACO2, ACTL8, ACVR2B, ADD3, ADH5, ALDOB, AMACR, ANKMY1, ARHGAP35, ARHGEF15, ARPC2, ASCL1, ASMT, ATP2B1, BHLHE40, C1QB, C2CD5, C5, CA4, CALD1, CAPRIN1, CAPZB, CASP10, CBX4,
CCHCR1, CD209, CD33, CDC14B, CDC25B, CDC40, CFP, CHCHD7, CHRNG, COMMD4, CREM, CRTAP, CSNK1G1, CYP2A7, DCTN5, DHRS12, DHX38, DUSP22, EDA, EEF1E1, EHD3, ENPP1, EPHA3, ESYT1, ETAA1,
ETHE1, FBXO11, FERMT2, FFAR2, FN1, FUS, FZR1, GABRA4, GABRP, GNB1L, GPR161, HCFC2, HDAC6, HEMK1, HFE, HSD17B11, IKBKB, ITGB4, JUN, MNAT1, NOS3, NPHS2, NR3C1, OXA1L, PKLR,
POU5F1P4, PPARG, PPP1R14B, PRKG1, PROS1, PSEN2, SOX11, SPAG7, TALDO1, TANC2, TAOK2, TBC1D31, TEFM, TPI1, VAV3

Down-regulated or lower (38):
HOMER2, HSPH1, FAM131B, LDB3, PGGT1B, ABCG1, HHLA1, EML3, ACADL, MELK, FAM13A, FKBP4, TBPL1, HSPG2, ZNF821, GTF2E1, BBLN, AKR1C3, CHD8, ELAVL4, NTRK2, KLK13, BATF, CCT7, BMP15,
XBP1, LMX1B, C14orf93, CPA2, ZNF586, UBE2A, COX7C, ARID5B, CCL18, ZNF83, TMEM109, DR1, CENPC
